TRIB1 knockdown 96h HA1E
Homo sapiens, Enrichr library L1000 Kinase and GPCR Perturbations

Set type: genes differentially expressed after knockdown, knockout, mutation or overexpression of the named gene
Resource: https://clue.io/

Up-regulated or higher (300):
ABCF2, ACADVL, ACAP2, ADAMTS13, ADCYAP1R1, AGFG2, AKAP5, ALAS1, AMH, ANKMY1, ANKRD26, APAF1, APBA1, APC2, ARHGEF2, ASB1, ASCL2, ASMTL-AS1, ASPH, ATF7, ATG4B, ATP6V0A2, AVPR1A, B3GALT5, B3GNT4,
B4GALT7, BCAP29, BTK, BTRC, C14ORF56, C2CD2, CACFD1, CCDC85C, CCL23, CCN1, CCN2, CD1C, CD209, CEP131, CHD9, CHRNE, CLEC4M, COQ8A, CRIP1, CSTA, CTDSPL, CTIF, CXXC1, CYP2A7P1, CYP2B6,
CYRIB, DCAF13, DCAF4, DCAF7, DDAH1, DDX41, DDX49, DGKE, DHODH, DKFZP434C153, DNMT1, DOP1B, DUSP6, DYM, EMC1, ENTPD7, ERBB3, ERICH1, EXTL1, FAF2, FAM174C, FKBP4, FOXC2, FOXD2, FOXD3,
FZD8, GART, GDAP2, GDF11, GDNF, GFPT1, GIPR, GPR12, GPR35, GPT, HBEGF, HDAC3, HERC4, HIC1, HIC2, HK2, HNMT, HOXA11, HOXA4, HOXB9, HSPBAP1, IGHG1, IKBKB, IL11, INSRR,
IRS4, ITGB3, KAZALD1, KCNC2, KCNC4, KPNA1, KRT19P2, L3MBTL1, LAMA1, LAT2, LCAT, LHX5, LIG4, LIM2, LIMK1, LINC01711, LINC02249, LMF2, LOC100127972, LOC100506571, LOC100507424, LOC399904, LOXL2, LPAL2, LRCH1,
LRTM1, MAFB, MAGEL2, MAL, MAP3K20, MAPK13, MAPK4, MATN1, MBD5, MCF2, MECP2, MEF2A, MGAT1, MGAT5, MMP1, MOSPD2, MRPS18C, MSL2, MT4, MTNR1B, NCAPH2, NCLN, NDST4, NEU2, NGLY1,
NLE1, NOS2, NOX3, NR1I2, NR2C1, NRP2, NTSR2, NUMB, OBSCN, OR1F2P, OR5I1, OR7E24, OSBPL7, OSGEP, OXT, PACC1, PAK6, PC, PCDHA2, PCDHGA11, PCDHGA3, PCSK6, PDCD1, PDCD6, PFN1,
PHC3, PHF2, PI4K2A, PIK3C3, PIWIL2, PKD2L2, PKNOX1, PLEKHH3, PLXNA3, PPARD, PRDM10, PRDM16, PREX2, PRKAR1B, PRKCG, PRO2012, PRRG2, PRSS53, PSG11, PSMD2, PSPN, PTPN14, PXDN, PYCR3, QPCTL,
RAB40AL, RAB7A, RANGAP1, RAPSN, RASA3, RASAL2, RAVER2, RBFA, RBKS, RBM26, RFPL3S, RHEB, RIF1, RNF138, RNF185, RPA4, RPL10, RPL13, RPS27A, RPS28, RPS4Y1, RREB1, RRP1, RXRB, S1PR2,
SCAND2P, SCGB2A1, SCLY, SETD1B, SGCD, SGSH, SH2D3C, SH3BP2, SHISAL1, SIAH1, SIPA1L3, SLC12A4, SLC12A9, SLC1A4, SLC25A30, SLC25A42, SLC26A1, SLC38A12, SLC38A7, SLC45A2, SLC49A3, SLC4A5, SLC6A20, SLC7A4, SLCO2B1,
SMIM2, SMPD1, SNTB1, SSTR4, STAB2, STAM2, STAMBPL1, SYK, TAS2R7, TBC1D22A, TBC1D29P, TBL2, TBX10, TEX41, TMEM121, TMEM39A, TNFRSF10D, TNR, TRIM15, TRIM33, TRMT44, TSPAN9, TTC13, TTC38, TTLL12,
URB1, UROD, UTP25, VAC14, VANGL1, VIM, VPS13D, VPS26C, VWA7, WDR46, WNT1, XYLB, YY1, ZBTB6, ZBTB7A, ZBTB7C, ZCCHC4, ZFP36L1, ZHX3, ZNF358, ZNF460, ZNF484, ZNF696, ZNF764, ZXDB

Down-regulated or lower (300):
ABCD2, ACAT2, ADAMTS8, ADAMTSL2, ADGRF1, ADRA1D, ADRB1, AGFG1, AGR2, ALDOAP2, AMBN, ANXA2P3, AOC2, ARPP19, ARR3, ARSF, ASMT, ATAD5, ATP4A, AUNIP, B4GALNT1, BAIAP3, BARX2, C11orf16, C3orf18,
CACNG5, CADM4, CALCR, CAMK4, CASR, CCNB1, CCNK, CCT5, CCZ1, CD80, CDC25C, CDKL5, CENPO, CEP162, CFAP46, CHMP5, CHRNA6, CHTOP, CLCN6, CNTLN, CNTNAP3B, COMMD10, COPS6, COQ7, CPVL,
CRCP, CTSD, CYP7A1, CYSLTR2, DENND4C, DHRS12, DHRS7B, DMC1, DNAH9, DPF1, DRG2, DZIP3, EDN2, EEF1A1, ENSA, ESR2, ETV7, EXOC6B, EYA3, FAM131B, FBXO22, FDPS, FEN1, FEV, FGF6,
FLT3LG, FOXE3, FOXP3, FRS3, GABRA6, GABRG3, GALR1, GAPDH, GATA2, GBP1, GDF15, GLE1, GLP1R, GNAO1, GNG13, GRIP2, GTF2E2, H2AX, HCG26, HFE, HIF1A, HIGD1B, HLA-DOA, HNRNPA3P1, HNRNPUL2,
HRH2, HSDL2, HTR1D, HTR6, HUWE1, ICMT, IDH3B, IFNA17, IFT38, IL1RAPL2, INKA2, INTS15, IQCK, ITGB1BP1, IZUMO4, JAK3, KDM4D, KIF25-AS1, KIF5C, KPTN, KRT37, KRT83, KSR1, LAMB4, LARGE1,
LINC01558, LOC100129250, LOC57399, LOC729799, LPCAT3, LPL, LRAT, LRRC23, LRRC37BP1, LTA, MBL1P, MCPH1, MED25, MLXIPL, MMP26, MPL, MRE11, MRPS18A, MSH3, MTA2, MTMR10, MVK, NDUFA9, NEK1, NOP56,
NR2F6, NR6A1, NRG2, NSFL1C, NUDT7, NUFIP1, NUP85, OCEL1, ONECUT1, OPRD1, OR10H2, OR1F1, P2RX3, PARP1, PCBD1, PCYT1B, PDE1C, PDS5A, PDX1, PEG10, PHOX2A, PIAS2, PIGO, PLA2G3, PLAA,
PLAAT2, PLEKHA8P1, PLK4, PMS2P4, POPDC2, POU3F1, PPP2CB, PPP2R1B, PPP2R2D, PREP, PRIM1, PRIM2, PRKN, PRODH2, PRORP, PRPSAP2, PRX, PSMA2, PTPRA, PVT1, QTMAN, RAB11FIP3, RABIF, RAD17, RALGAPA1,
RALGPS1, RAPGEF2, RASSF8, RBBP9, RBMY2FP, RECQL5, REEP2, RFTN1, RFX3, RGS6, RHOT1, RNF31, RPL27, RPL30, RPL41, RPL9, RPLP0, RPS18, RPS23, RPS27, RPS3A, RPS4X, RPS6, RRAGA, SCCPDH,
SCN7A, SEC14L3, SEC23B, SETMAR, SGCB, SGF29, SLC19A4P, SLC4A1AP, SLC6A2, SMAD9, SMC3, SMG7, SNAPC3, SNAPC5, SOCS3, SOD3, SRCAP, SRF, SSTR2, SSX1, STRADA, SUMO1, SUPT20H, SUPT7L, TAAR5,
TADA3, TBC1D22B, TCP10L3, TESPA1, TEX13B, TEX28, TFF1, THOC5, THRA, THTPA, TIMM8A, TINF2, TMEM8B, TNFRSF8, TNK1, TOP3A, TOPORS, TRGV5, TRIM17, TRIM26, TRPV5, TTC12, TTI2, TTLL5, TUBA1A,
TUBA4B, TUBG2, UBASH3A, UBE3A, UCP3, ULK2, USP14, USP22, VCPIP1, VPS39, VPS45, WAS, WIF1, ZBTB22, ZMAT5, ZNF142, ZNF174, ZNF205-AS1, ZNF286A, ZNF287, ZNF3, ZNF442, ZNF609, ZNF613, ZNF79
